LJP006 HA1E 24H-AT-7519-10
Homo sapiens, Enrichr library LINCS L1000 Chem Pert

Set type: genes differentially expressed after treatment with a drug or compound
Resource: https://clue.io/

Up-regulated or higher (222):
IL1B, NMU, FST, EPCAM, GLT8D2, CD2, TOX, SULF1, COL5A2, CD14, ASPN, AIF1, CLEC2B, PTPRC, DPT, FEZ1, KCNJ2, ST6GALNAC2, CCR5, VSIG4, PLTP, NQO1, GUSBP3, TGFB1, FAM149A,
H2BC4, AQP9, PLD3, RGCC, IFITM3, SSPN, C1QA, FOS, PTN, BLNK, MAN1C1, MAN1A1, SFRP4, FLT1, IFITM1, LAMP2, ADCY1, RBP4, RGS5, YIPF3, LTBP1, CCL4, WFDC2, HLA-DQA1, TF,
SLAMF8, COL13A1, LYZ, EPHA3, OGFOD3, FGFR3, CA2, SERPINF1, GLUL, CD3D, CXCL10, TWIST1, PLIN1, LYN, ANO1, INAVA, COL3A1, CD84, CADM1, GPNMB, TPSAB1, EIF5A, CD302, CSF1R, CXCR4,
FAM171A1, H1-2, COL1A2, SRD5A1, SERPING1, CFB, LDOC1, CCN3, GGCX, C1QB, PCOLCE, ESR1, LAPTM5, SHTN1, REG1A, SUSD4, PGGHG, SERPINA5, C3, IL13RA2, ERBB4, SDC1, PCSK1, CCL8, METRN,
GPC4, ARHGAP25, AQP1, MMP9, CFD, LRRC17, F13A1, ADIPOQ, CP, ITFG1, ADA2, STC1, ALDH5A1, CHI3L1, KCNMA1, SELENOP, RAC2, IL1A, PRKAR2B, ARHGAP32, SCGB2A1, PPT1, FMO2, FRY, LAMP3,
CXCL13, IGSF6, CHST1, COL10A1, VTCN1, CEP70, COL11A1, CTSK, TNFSF10, CTSS, FPR3, SCG5, HES1, CCRL2, SNX10, RCAN2, PDGFRA, ADH1B, ADD3, CLEC10A, ANGPTL2, EGR1, NCF2, GPM6B, PARM1,
MXRA5, CCL5, TYROBP, CCL20, HTRA1, SERPINA1, CFI, COL18A1, CSTA, ISYNA1, LPAR6, A2M, RARRES2, GPM6A, HCAR3, THBS2, CD74, FBLN1, COL21A1, CPB1, FBP1, MEIS2, NR4A2, HSD11B1, SPARCL1,
ATF3, IDS, CD9, RGS16, ITM2A, PDE4A, PTGS1, AZGP1, FOSB, TREM2, PSPH, COL6A3, LRRC15, SPON1, CXCL9, SPDEF, EXPH5, CPM, HCLS1, P2RY13, JAG1, CPE, ADIRF, AKR7A3, ZNF467,
TRBC1, COL6A2, EPHX1, DHRS3, SAT1, ADAMDEC1, FCGR1BP, DKK3, ABCA1, TIMP3, XCL1, EGFL6, CILP, CTSC, NTS, ENPP2, GM2A, BTG2, COL6A1, IDO1, PLVAP, ASPH

Down-regulated or lower (87):
ABL1 ACBD3 AHNAK AMD1 ARPC5L ASCC3 ATP1B1 AURKA BAG3 BAG5 BLCAP C6orf62 CALM1 CCNA2 CDC25A CDH2 CENPF CKS2 CSE1L CYP1B1 CYTH1 DKK1 DLC1 DNAJB1 DYRK1A
EIF4E FBL FZD7 GRSF1 H2AX HMGCS1 HMOX1 HNRNPDL HOXA10 HOXC6 HSPA8 IVNS1ABP KRT10 LASP1 LDLR LSM6 MAPK6 MARCKS MBNL1 MELK MYBPC1 MYO10 NEK7 NNMT NUP62
OXTR PCNA PIP4K2B PLK1 PSMG1 PTX3 RAB14 RAB22A RASA1 RCHY1 RPL36AL RRAGC SACS SCAND1 SFN SLC16A3 SLC7A1 SPTLC2 TBC1D4 TIMM9 TPM1 TRAM2 TRAPPC3 TSPYL5 TUBB3
TUBB4B TXLNA UAP1 UBE2S UBR7 UGCG USP1 USP22 VAPB WEE1 XBP1 YWHAE
